# Tet2 (DataSet_11_161)

Organism: Mus musculus
Source: KnockTF
Method: differential expression after knockdown or knockout of a transcription factor or cofactor; direction is not given

Most changed genes, in the source's order (200):
Gh, Prl, Xist, Pomc, Cyp2g1, Cyp2f2, Stoml3, Arl14, Fshb, Hmgb3, Nts, Eif2s3y, Pth, Pon1, Adamts20, S100a8, Reg3g, Dmbt1, Ddx3y, Kif20a, Gpx6, Cdc50b, P2ry12, Cbr2, S100a9,
Sack1d, Ifrd1, Cnga2, Fgfbp1, Umodl1, Cdkn3, Sult1d1, Cd34, Hspa1b, Slc3a2, Zmat3, Sult1c1, Fga, Gramd1c, Dnajb11, Fosb, Krtap3-3, Cyp1a2, Nuak1, Tph2, Cbr1, Nr4a1, Unc93b1, Mn1, St3gal4,
Cnksr3, Capsl, Tpte, Acsl5, Oat, Ehbp1, Creld2, Ostm1, Acsm3, Shcbp1, Camp, Plekha6, Pi4k2a, Inmt, S100a5, Gldc, Ltbp2, Serinc5, Igfbp1, Csnk1g2, Fam72a, Ngp, Ccnb2, Ndufa8, Ube2c,
Espl1, Smpx, Popdc2, Pdia4, Dmkn, Rimbp2, Acat2, Klhdc1, Gadd45a, Kcnq3, Blnk, Slc4a10, Arc, Defa4, Spc24, Lpo, Ranbp3l, Cga, Rgs7, Ell3, Ppp1r15a, Tgm6, Ifit2, Lrrk2, Gtse1,
Sdf2l1, Kpna2, Epcam, Spc25, Uspl1, Sh3rf2, Il5ra, Akr1c14, Gnb1l, Acbd7, Fetub, Cnga4, Fos, Enpep, Lhb, Kif14, Tmem178, Tshb, Hspb1, Gsta2, Parn, Cxcl10, Blk, Plce1, Ctla2a,
Epha6, Cacna2d3, Krt8, Csf2ra, Ephx1, Cacnb3, Serpinh1, Klf10, Ifit3, Sorcs2, Atp1a4, Psph, Slc39a2, Hspa1l, Hspa1a, Sncg, Gm11992, Lamc2, Asb2, Pccb, Adrb2, Btd, Clrn1, Nuak2, Nrn1,
Scg2, Usp5, Samd12, Pcdhb1, Ctdspl, Adam32, Txnip, Arid1b, Kcns3, Chrm3, Cacng3, Egr2, Cradd, Zbtb38, Ehd3, Clnk, Dppa3, Sgk1, Cldn9, Dpm3, Kctd21, Fam117a, Ckap2, Esam, Kdm5d,
Cntfr, Cryba2, Ficd, Pla2g4a, Elfn1, Havcr2, Ddx19b, Atf5, Thumpd1, Stx7, Psmd3, Krt2, Dhx8, Pdhx, Klrd1, Vwf, Aldh6a1, Lrrc4c, Lcn2, Loxl3, Muc2, Slc7a15, Prph, Mapk4, Gal3st2
